Set: Telbivudine
Species: Homo sapiens
Database: Enrichr library LINCS L1000 Chem Pert Consensus Sigs
Set type: genes differentially expressed after treatment with a drug or compound
Resource: https://maayanlab.cloud/sigcom-lincs/#/Download

Up-regulated or higher (246):
ACKR1, ACKR3, ACSL3, ACVR1B, ADAMTS1, ADGRG6, ADGRL4, ADIPOQ, AKAP12, AKR1B1, AKR1C2, AKR7A2, ANPEP, AQP3, ARNT2, ATG101, ATP2A3, AURKA, AURKB, BAD, BCAP31, CA2, CAB39, CANT1, CAPZA2,
CARD10, CAV1, CAVIN1, CCDC86, CCL2, CCNB1, CCT5, CD40, CD93, CDC42, CDC45, CDCA4, CDH6, CDK11A, CDKN2C, CFD, CFH, CFI, CGA, CHGA, CHGB, CHI3L1, CHMP6, CKS1B, CLDN5,
CLEC2B, COL1A2, COL6A1, COL6A2, COL6A3, COPS3, CP, CPE, CREB1, CTDSP2, CX3CR1, CXCL13, CXCL14, CXCL6, CYBA, DCHS1, DGCR8, DHDDS, DLD, DNAJA3, EFEMP2, EIF5A, ELK3, ESYT1, ETF1,
EXT1, FABP5, FANCI, FBXO21, FCGBP, FEN1, FHL1, FRYL, FRZB, FST, G0S2, GABRE, GAL, GALNT14, GINS1, GINS2, GLA, GNG11, GPX3, GRPEL1, HAUS7, HBB, HHEX, HK2, HMGCS1,
HSPA8, IARS2, ID1, IFRD2, IGF2BP3, IGHMBP2, IL1R1, IL7R, ITGA6, ITGB1BP1, JMJD6, JUP, KANSL2, KCNJ16, KCNK3, KCTD12, KCTD14, KIAA0232, KLHL21, KRT15, KRT18, KRT19, KRT8, L1CAM, LDHA,
LMO2, LOXL2, LPAR6, LPL, LUM, LUZP1, LY6E, LYZ, MAF, MAPRE1, MAT2A, MET, MMP7, MPPED2, MRPS12, MRTFB, MT1E, MT1F, MT1G, MT1H, MT1HL1, MT1M, MT1X, MT2A, NADK,
NEMP1, NETO2, NGRN, NNMT, NPTX2, NRCAM, NUAK1, NUP107, NUSAP1, NXN, ODC1, P3H2, PAFAH1B1, PCNA, PDE4D, PDE8A, PEG10, PFAS, PFKFB3, PGAM1, PHACTR2, PIK3CB, PLEKHA5, PLEKHB2, PLEKHM1,
PLXND1, PMM2, PNO1, PPP1R1A, PRDX2, PRKAR2B, PSMC2, PSMD1, PSMD6, PTGER4, PTPRC, PVALB, RAB5IF, RAD51C, RANBP1, RARRES2, RASIP1, RCAN2, RELN, RHOF, RNF4, ROCK2, RRM2, RTN2, S100P,
SCG5, SCGN, SFPQ, SHOX2, SLBP, SLC26A3, SLC37A4, SLC38A1, SLIT2, SNRK, SNTB2, SOSTDC1, SOWAHC, SPINT2, SPON2, SPRY1, SRM, ST18, STARD7, STC1, STK39, SYNPO, TACC3, TAX1BP3, TFPI,
TFPI2, TGFB1, TGFBR2, THSD7A, TMEM70, TMPO, TNFRSF25, TRAPPC4, TRMT5, TXNDC9, TYMS, UBE2S, UCP2, UTP18, VAMP3, VCAM1, WTAP, YME1L1, ZNF329, ZNF586, ZWINT

Down-regulated or lower (243):
ABCC5, ABHD4, ACOX1, ACTA2, ACYP1, AGR2, AGTR1, AHCYL1, ALAD, ALCAM, ALDH1A1, ALDH5A1, ALDH6A1, ALDOB, ALOX5AP, ANO1, ANXA6, ANXA9, AP1S2, APOD, AQP9, ARG1, ARPP19, ATF3, ATF4,
ATP5MC2, AZIN1, B4GALT4, BCL2A1, BDH2, BEX1, BMP4, BPHL, BTG1, CAMLG, CCN2, CCNB1IP1, CD55, CDK14, CDKN1A, CEACAM5, CERS6, CES1, CLDND1, CLEC11A, CNN3, COG7, COL10A1, COL11A1, COL5A2,
COMP, CPA3, CREB3L1, CTH, CTSH, CXCL3, CYBRD1, CYP1A1, DAPK1, DDT, DHRS7, DIPK1A, DKK1, DMAC2L, DPEP1, DPH5, DTX4, E2F2, EEF1D, EIF2S3, EIF3E, EIF3F, EIF3H, EIF4B, EPHB3,
EPHX1, ERAP2, EREG, ETS2, FAXDC2, FCN1, FGF13, FGR, FMO4, FNBP1, FOSB, FXR1, GAB2, GABRP, GAD1, GALNT2, GAPDH, GAS1, GATA6, GATM, GEM, GLUL, GREB1, GSTA1, GSTA4,
GSTP1, HDGFL3, HIGD2A, HLA-B, HLA-DOB, HLA-DRA, HLA-DRB1, HNMT, HPX, HSD17B4, IFT20, IGBP1, IGFBP2, IMPDH2, IRF6, KCNN4, KLF2, KLF4, KLHL27, KLK10, KLK11, KRT81, LAMC2, LAMP3, LETMD1,
LGALS3, LIAS, LMCD1, LPXN, LTA4H, LYN, MAP2K6, MAP7, MARCKSL1, MCOLN1, MEIS1, MINDY1, MMP11, MMP12, MS4A1, MSMB, MXI1, NCF2, NDUFB1, NEK9, NMRK1, NOP53, NPC2, NTRK2, NUDT9,
OPN3, OXTR, PABPC4, PAPSS1, PAQR6, PBX3, PID1, PIP5K1B, PLA1A, PLAC8, PLIN3, POLG2, POLR1D, POLR2F, PPIB, PPP2R5C, PRSS12, PRSS8, PSMB8, PTN, PTX3, PXMP2, R3HDM2, RBM34, RCBTB1,
RDH11, RGCC, RGS4, RHOC, RIPOR2, RMND1, RNF167, RPL14, RPL26, RPL35, RPL35A, RPL36, RPS17, RPS27L, RPS8, RPS9, RRAGD, RRAS2, S100A7, SAT1, SCYL3, SEC31A, SEC62, SELL, SERPINA1,
SERPINA3, SERPINB9, SESN1, SFTPA2, SFTPB, SH3YL1, SLC1A1, SLC67A1, SLC7A11, SLC7A7, SORBS2, SPP1, SRC, STAP1, SYT1, TCL1A, TESK2, TESMIN, TFF3, TIMM9, TMED9, TMEM268, TMEM63A, TMPRSS2, TOMM20,
TOX3, TP53, TP53I3, TPSAB1, TRIM22, TSC22D3, UFM1, UPK1B, UQCRH, VEGFA, VLDLR, WBP2, WFDC1, ZDHHC11, ZFYVE9, ZMAT3, ZNF277, ZNF365
